CAPN7
Homo sapiens, CM4AI KOLF21J CRISPRi Gene Perturbation Atlas, Harmonizome

Up-regulated genes (254):
A1CF, ACTL8, ADAM33, ADAMTS13, ADCY4, ADGRE3, ALS2, AMN, ANKRD2, ARHGAP36, ARMCX1, ASGR2, AVPR1B, BHLHA9, BTBD8, C10orf143, C11orf87, C15orf62, C2, C2orf42, C5orf46, C6, CA5B, CABP5, CABYR,
CACNG1, CACNG3, CALHM1, CASP4, CCDC186, CCDC69, CCDC80, CDIPT, CDKL1, CEACAM16, CELF4, CFAP300, CHM, CHRNA7, CIB4, CKM, CLCNKA, CLCNKB, CLEC14A, CLEC6A, COPZ2, CPA4, CTRC, CTXND2, CYBB,
CYP26B1, CYP2A6, CYP4B1, DAD1, DAO, DEFB108B, DHRS7B, DNAI7, DRD3, DTL, ELOA2, ENTPD2, ENTPD8, EP300, ERAP2, FADS6, FAM237A, FBXO15, FBXO47, FHL1, FIBIN, FOXD1, FOXQ1, FSIP1, G0S2,
GALNT5, GCH1, GCKR, GFI1B, GHRH, GJB1, GK3, GLOD5, GLRX, GPR22, GPR68, GRK7, GSC, GSC2, GSTM5, GSTT2, GSTT4, GTF2H1, H1-8, HAUS4, HCRT, HCRTR1, HES7, HGD, HMBS,
HORMAD2, IL21R, IL31RA, IL36R, IRAG2, IRX5, ITGAM, KIAA1755, KLHL33, KLK2, KLRK1, KRT17, LAMP5, LHX2, LIF, LMX1A, LMX1B, LOC122539214, LONRF3, LOXL4, LRRTM2, LSM11, MAGED4, MAGIX, MAP1LC3B,
MS4A6E, MS4A7, MUC13, MYF5, MYL9, MYO1G, MYOZ2, NAT16, NCF1, NEU4, NFU1, NLRP9, NOBOX, NR0B1, NRN1, NUTM2B, NUTM2D, OLIG2, OPRK1, OR10A2, OR13A1, OR2A5, OR2AT4, OR51D1, OR52E8,
OR52P1, PARP15, PCDHA7, PCDHA8, PDCD1, PDE1C, PGA3, PGAM2, PLA2G10, PLA2G2C, POTEF, PPDPFL, PPP1R16B, PPP4C, PRKAG3, PRSS33, PSMA5, PTGER2, PTPN22, PTPN3, PUDP, RAX, RBM25, RCBTB2, REELD1,
RFPL1, RIMBP2, RNF222, RP1, SCRT2, SERPINA11, SERPINB3, SERPINC1, SGK2, SH3GLB1, SH3KBP1, SHISA3, SLC25A30, SLC25A52, SLC39A5, SLC45A2, SLC5A1, SLC9A3, SOX1, SPAG6, SPATS1, SPEF1, SPINK4, SPMIP9, SPRR2A,
SPRYD3, SSTR3, STING1, STPG3, STRAP, SYT15, TAS2R31, TBC1D22B, TDRD6, TECRL, TEKTL1, TEX12, TEX29, THTPA, TLR8, TM4SF20, TMEM132D, TMEM167B, TMEM175, TMEM31, TMPRSS13, TMPRSS6, TNFRSF10B, TNFSF18, TOMM34,
TOPORS, TRIM10, TRIM50, TRPV6, TSEN2, TSHB, TSNAX, TSPAN8, TWIST1, TYRP1, TYW2, UCN, UGT1A8, ULBP1, UPK1B, UPK3B, URGCP, UTS2B, VCX3B, VPS28, WDR87, YY1, ZBED6, ZEB1, ZNF14,
ZNF534, ZNF541, ZNF550, ZPBP
